# BRD-A45498368_WYE-125132_SKBR3_3_h_3.33_um

Organism: Homo sapiens
Source: Harmonizome dataset LINCS L1000 CMAP Signatures of Differentially Expressed Genes for Small Molecules
Set type: small molecule perturbation
Association: gene-small molecule associations by differential expression of gene following small molecule perturbation
Measurement: gene expression by L1000 assay

Increased expression (41):
- KLF2 (KLF transcription factor 2)
- GNPTAB (N-acetylglucosamine-1-phosphate transferase subunits alpha and beta)
- SPAG4 (sperm associated antigen 4)
- CCL5 (C-C motif chemokine ligand 5)
- NR3C1 (nuclear receptor subfamily 3 group C member 1)
- GNG11 (G protein subunit gamma 11)
- EFNA1 (ephrin A1)
- MECOM (MDS1 and EVI1 complex locus)
- TGIF1 (TGFB induced factor homeobox 1)
- OAS1 (2'-5'-oligoadenylate synthetase 1)
- IL7R (interleukin 7 receptor)
- GNAI1 (G protein subunit alpha i1)
- TRBC1 (T cell receptor beta constant 1)
- ARID5B (AT-rich interaction domain 5B)
- FKBP11 (FKBP prolyl isomerase 11)
- HLA-DQA1 (major histocompatibility complex, class II, DQ alpha 1)
- 1060P11.3
- TSC22D3 (TSC22 domain family member 3)
- GARRE1 (granule associated Rac and RHOG effector 1)
- CRYBG1 (crystallin beta-gamma domain containing 1)
- FABP4 (fatty acid binding protein 4)
- CXCL12 (C-X-C motif chemokine ligand 12)
- CD52 (CD52 molecule)
- F2RL1 (F2R like trypsin receptor 1)
- MBNL2 (muscleblind like splicing regulator 2)
- BASP1 (brain abundant membrane attached signal protein 1)
- CHN1 (chimerin 1)
- PIK3IP1 (phosphoinositide-3-kinase interacting protein 1)
- HBP1 (HMG-box transcription factor 1)
- HLA-DQB1 (major histocompatibility complex, class II, DQ beta 1)
- CDKN1B (cyclin dependent kinase inhibitor 1B)
- SYNE2 (spectrin repeat containing nuclear envelope protein 2)
- FHL1 (four and a half LIM domains 1)
- GRB7 (growth factor receptor bound protein 7)
- ISG20 (interferon stimulated exonuclease gene 20)
- TSC22D1 (TSC22 domain family member 1)
- VCAN (versican)
- FXYD3 (FXYD domain containing ion transport regulator 3)
- WASHC4 (WASH complex subunit 4)
- CBR3 (carbonyl reductase 3)
- FOXO3 (forkhead box O3)

Decreased expression (19):
CCNE2, HSPA1A, DEFB1, GATM, CDC25A, HBB, COL1A2, SPEN, MS4A3, ELANE, CAMK2N1, SERPINA1, AGT, CKLF, DDIT4, A2M, KLK10, SPP1, DDX17
